Polycomb-Mediated Ephrina5 Invasion Glioblastoma GSE141961 2
Mus musculus, Enrichr library RNAseq Automatic GEO Signatures Mouse

Study: GSE141961
Set type: genes differentially expressed between conditions of a GEO RNA-seq study

Up-regulated or higher (250):
Gdpd2, Glycam1, Gm10401, Cp, Selenos, Ackr4, Mgst1, Endod1, Pcsk6, Cd44, Dhtkd1, Trf, Selenop, Fras1, Fndc1, B4galt1, Col5a2, Cd36, Bpifa2, Plxna4, Colgalt2, Ace, Pcolce, Spon1, Ctsh,
Rgmb, Igf2r, Cxcr4, Lama4, Erich3, Itpripl1, Rsad2, Creb3l2, Gm11231, Adcy2, St3gal6, Col4a1, Aox1, Thbs2, Gm4294, Ptprm, Nid1, Pear1, Mmp2, Vcl, Itpripl2, Gm3752, Tmem231, Cacna2d3, Itga9,
Gm3052, Tfpi, Ggt5, Igsf10, Fhod1, Antxr2, Sod3, Folr1, Hacl2, Atp2a3, Adamts16, Col4a2, Fgl2, Pcdhb22, Pdpn, Tm4sf1, Itga8, Ptprd, Gm7162, Gpr153, Tmem63a, Lgals3bp, Clu, Atp1a1, Asb4,
H2-Q4, P2rx1, Wls, Sting1, Masp1, Itpr1, Fkbp10, Scara5, Cxcl10, Lamb2, Galnt4, Vegfc, Colec12, Ecm2, Neurl1a, Fbln1, Col28a1, AC244694.1, Gpr158, Kcnj12, Sostdc1, C1galt1c1, Tnfrsf25, Vgll2, Hrc,
Col5a3, Styxl2, Gabbr2, Agpat4, Kcnt1, Boc, Gabrb3, Htr3a, Wfs1, Il11ra1, Nid2, St3gal5, Il1r1, Parp3, Pf4, Dcbld1, Slc2a10, Man1a, Robo1, Clic5, Bst2, Plekhg1, Ednra, Cpq, Fzd9,
Rflnb, B3galt5, Dmp1, H2ac5-ps, Sgce, Hspg2, Cst3, Bace2, Cd200, Emp1, Dse, Sparc, Heg1, Syt1, Galnt10, Tenm4, Fstl1, Mctp1, Tmem109, Tspan11, Tcirg1, Epha2, Camk1g, Tmtc1, Prelp,
Pon2, Lgr4, Sycp1, Psen2, Btd, Adgra1, Tmem182, Kank2, Gas6, Tapbp, Tmem158, Itm2a, Gm37102, Cyba, Gpr146, Tbx3, Ache, Hpn, Col9a3, Atp2b1, Ecrg4, Galnt18, Igfbp4, Klk14, Angpt1,
Col5a1, Adgre5, Myadm, Crim1, Ctso, Cx3cl1, Plxdc2, Osmr, Emilin1, Plpp1, Pcdh18, Cpe, P3h1, Sel1l3, St8sia4, Csf1, Fzd5, Tgfbr2, Tmem200a, Camkk2, Sypl1, Lin7a, Tlr3, Matn2, Slc2a9,
Rcn3, Lynx1, Pigk, Thsd1, Btla, Igsf21, Nrp1, Tmem26, Usp35, Gria4, Dok7, Unc5b, Ccdc80, Enpp4, Sdc2, Bche, GM28048, Mgl2, Gpc4, Clec14a, Calcrl, Lalba, Ldlrad3, Iffo1, Ptch2,
Ebp, Chsy3, Rimbp2, St8sia2, Smpdl3b, Srpx2, Ptprk, Hsd17b11, Ephb4, Hsd17b7, Crtap, Hs3st1, Oxtr, Lenep, Ccn2, Tmem47, Pde9a, Tcn2, Slco3a1, Lmna, Agt, Caps2, Fkbp14, Rasgrp3, Smoc2

Down-regulated or lower (250):
Ppp1ccb, Fam117b, Hey1, 2810459M11Rik, Mt2, 2510009E07Rik, Sars1, Mthfd2, Gm18609, Iah1, Gm29609, Gm12191, Gm28036, Odc1, Abhd17c, Bcat1, Phf10, Nek6, Arrdc3, Arrdc4, Tbc1d16, Wars1, Gab1, Ca3, Kdm7a,
Hes5, Tagln2, Zfp882, Rgs20, Kbtbd11, Pllp, Asns, Pgk1-rs7, Mxi1, Rragb, Papss1, Ddit4, Cth, Klf12, Schip1, Gm4459, Aldh1l1, Gm12671, Celf2, Rorb, Vgll4, Sms-ps, Eps15, Gm10171, Arhgef3,
Ptgr3, Pgam1-ps2, Kif21b, Rps13-ps2, Aldoc, Znrf2, Nebl, Dgkh, Igf2bp3, Lars1, Nck1, Zfp369, Rasl11a, Upp1, Fam120c, Eif4ebp1, Aim2, Gm14018, Pisd, Dock4, Gm15429, Gm4724, Pdlim4, Egr1, Gm12751,
Nit2, Gm45234, Fgfr3, Ppp1r1b, Fez1, Gm7488, Dlgap3, Pycr1, Rbbp9, Nkd1, Yars1, Hipk2, Kcna2, Ccdc15, Mro, Eprs1, Rhbdl3, Aif1l, Ddah1, Sox4, Cenpv, Trim9, Egr2, Myo10, Gm12481,
Atg7, Npm3, Trim37, Mrip-ps, Hus1, Pid1, Erhrt-ps, Btg2, Tdp1, Tomm6, Tprkb, Vash1, Dennd11, Cdkn2a, Ddx25, Prdx6, Trmt112-ps2, Mthfd1l, Tet1, Prr18, Mideas, Ubb-ps, P2rx3, Sh3gl2, Jun,
Syce2, Peli2, Gm8186, Gm37240, Rtkn2, Pabpc1l2b, Gm6206, Pgm2, Dennd4a, Klhl5, Lrba, Zfp965, Rap2c, Styx, Shmt2, Jdp2, Gm21182, Pou3f4, 3110082J24Rik, Bhlhe40, Pde4dip, Phgdh, Ppp1r3b, Hsdl2, Aldh18a1,
Nudt21, Ppp1r35, Dlx2, Cdc42ep4, Rprd1a, Cplx1, Il33, Aldh3a2, Bri3, Kcnj10, Ncoa1, Coa8, Gsto1, Gm9830, Atf5, Capn5, Oat, Gm13237, Rnf5, Ankrd22, Acss1, Zfyve9, Pmm1, Gm4202, Dbx2,
Pno1, Ruvbl2, Gm14434, Nxt2, Sorbs1, Meis2, Nrarp, Pygb, Sap30, Sowahc, Klf13, Asrgl1, Vcam1, Klhl11, Xpot, Gatm, Sox8, Tshz2, Map6d1, Gm14567, Plekhb1, Coq3, Cebpg, Bdh1, Rpp30,
Rims3, Polr3k, Dtd1, Prkar2b, Dynlt1a, Acot1, Eif4a-ps4, Lmo1, Aldh1l2, Mpped2, Nr2e1, Trib3, Amph, Nek1, Seh1l, Vps13c, Fam162a, Enc1, Psph, Ipmk, Stk40, Zfp385a, Ccl21f, Tle1, Mpst,
Ddx19b, Nupr1, Chac1, Tst, Hlf, Haus2, Sox3, Katnal1, Pgk1, Cnp, Ascl1, Arhgap5, Lcor, Amz2, Bex4, Gm10359, Mzt2, Alkbh8, Isoc1, Gpt2, Ap5m1, Psmg4, Lmo3, Paip2b, Eif1b
